Set: MCHR1
Species: Homo sapiens
Database: Harmonizome dataset CM4AI KOLF21J CRISPRi Gene Perturbation Atlas
Description: melanin-concentrating hormone receptor 1. The protein encoded by this gene, a member of the G protein-coupled receptor family 1, is an integral plasma membrane protein which binds melanin-concentrating hormone. The encoded protein can inhibit cAMP accumulation and stimulate intracellular calcium flux, and is probably involved in the neuronal regulation of food consumption. Although structurally similar to somatostatin receptors, this protein does not seem to bind somatostatin. [provided by RefSeq, Jul 2008] (NCBI Entrez Gene Database, 2847)
Set type: gene perturbation
Association: gene-gene perturbation associations by differential expression of gene A following perturbation of gene B
Measurement: gene expression by RNA-seq

Increased expression (193):
ATP6V1B1, PRSS41, CCNB3, PDZD9, FRMD1, GJA10, SKOR2, OR2J3, PAX6, FABP1, TNFRSF6B, PRICKLE4, COL19A1, FAM187B, HMGCLL1, LILRA6, CARD18, SACK1B, SLC46A3, IGFL3, FETUB, ZNF44, OR2G6, KRT78, GALR2,
KISS1R, SP9, STEAP4, SPAG6, ZNF761, MYBPC3, COPZ2, TCP11, GYPB, SHCBP1L, NOTUM, TNFRSF9, TDRD6, ZNF618, KHDC3L, MEIKIN, EMCN, CATSPERH, YPEL5, MCHR1, SPI1, ABCC12, TMPRSS7, TMEM40, FCMR,
GCSAM, ZNF726, IRAG2, ANGPTL8, SPMIP7, LOC114841035, HSFX3, EXOC1L, LOC124903372, H2BW2, NFILZ, PLAAT2, GATA3, MS4A5, REG4, PCDHA7, THUMPD3, FOXD1, IL12RB1, DDX43, ZNF98, HBA2, PTPRC, DMP1, NXPE2,
HNF1A, VCX3A, C1QL2, RNF113B, PDE1B, TBL1XR1, DMBX1, CBLN3, P2RY2, FEZF2, POF1B, SV2C, RSPH10B2, AQP6, CYP1A1, BPIFB4, UGT2B17, SLC11A1, GP5, MRLN, SMIM22, MORC1, GP1BB, VAX2, PCDHGB2,
FNDC9, ZSCAN4, NIM1K, SLC6A12, PCDHGA3, HCLS1, NXF2B, ERVV-2, POU4F3, REG1A, SFTA2, TEX26, SRD5A2, CFI, PSG9, BCL2L15, VWA3B, IL40, HRCT1, KLK12, FAM135B, DLX3, NT5C1A, CTSF, NLRP14,
PKLR, SPDYE2B, POTEF, SLC36A3, LRRC74A, GALNT15, ANKRD2, SDSL, TGM4, SPNS3, TEX38, EIF3CL, TAS2R46, GPD1, PODN, SPRN, CALML5, NRGN, ICAM2, KIF12, OR51I2, HHIPL2, DBX2, LST1, DNAH8,
C4BPA, UPF3A, DUSP9, TMEM225B, CZIB, ANKHD1, CCDC97, TIMM50, SLC5A11, FIG4, RAB11B, ZNF837, LRRC51, CYP27C1, GNA15, CFAP74, SCIN, RET, PLAC1, NCOA6, FBXO38, SSH1, WWP2, UQCRC1, CHCHD2,
VMA21, DMD, H2AC20, FTSJ3, MFNG, PHF20, CNST, MTMR6, ELF1, XRN1, PPWD1, SLC16A10, ESRRA, UQCRQ, ACTR2, NAP1L4, MTA2, CEP76

Decreased expression (111):
- DMRTC1B (DMRT like family C1B)
- POSTN (periostin)
- KIF11 (kinesin family member 11)
- ANGPTL3 (angiopoietin like 3)
- P2RY6 (pyrimidinergic receptor P2Y6)
- CLCNKB (chloride voltage-gated channel Kb)
- TMEM229A (transmembrane protein 229A)
- ACTL8 (actin like 8)
- LCAT (lecithin-cholesterol acyltransferase)
- SLITRK1 (SLIT and NTRK like family member 1)
- TYRO3 (TYRO3 protein tyrosine kinase)
- PPP1R42 (protein phosphatase 1 regulatory subunit 42)
- KMO (kynurenine 3-monooxygenase)
- GPR75 (G protein-coupled receptor 75)
- GIT2 (GIT ArfGAP 2)
- ADTRP (androgen dependent TFPI regulating protein)
- IL5RA (interleukin 5 receptor subunit alpha)
- CD160 (CD160 molecule)
- MUC1 (mucin 1, cell surface associated)
- BTC (betacellulin)
- RAB9B (RAB9B, member RAS oncogene family)
- ALG1L2 (ALG1 chitobiosyldiphosphodolichol beta-mannosyltransferase like 2)
- GSTT2 (glutathione S-transferase theta 2 (gene/pseudogene))
- CDH6 (cadherin 6)
- ABCC9 (ATP binding cassette subfamily C member 9)
- WFDC13 (WAP four-disulfide core domain 13)
- TUBB8 (tubulin beta 8 class VIII)
- ACSM3 (acyl-CoA synthetase medium chain family member 3)
- GLIPR1L2 (GLIPR1 like 2)
- ZNF527 (zinc finger protein 527)
- PLCZ1 (phospholipase C zeta 1)
- FKBP5 (FKBP prolyl isomerase 5)
- GOLGA6A (golgin A6 family member A)
- OTOF (otoferlin)
- SH2D4B (SH2 domain containing 4B)
- HSD17B7 (hydroxysteroid 17-beta dehydrogenase 7)
- CYS1 (cystin 1)
- TP63 (tumor protein p63)
- MEIOSIN (meiosis initiator)
- LOC124900192 (uncharacterized LOC124900192)
- CFD (complement factor D)
- ANKRD65 (ankyrin repeat domain 65)
- KRT222 (keratin 222)
- TFG (trafficking from ER to golgi regulator)
- ALAS2 (5'-aminolevulinate synthase 2)
- MOCOS (molybdenum cofactor sulfurase)
- GHDC (GH3 domain containing)
- OR10AG1 (olfactory receptor family 10 subfamily AG member 1)
- TTLL10 (tubulin tyrosine ligase like 10)
- GSTT2B (glutathione S-transferase theta 2B)
- KCNQ3 (potassium voltage-gated channel subfamily Q member 3)
- GOLM1 (golgi membrane protein 1)
- TRPC6 (transient receptor potential cation channel subfamily C member 6)
- SLC66A3 (solute carrier family 66 member 3)
- CETN3 (centrin 3)
- HDAC3 (histone deacetylase 3)
- CD36 (CD36 molecule (CD36 blood group))
- TEDC1 (tubulin epsilon and delta complex 1)
- BLTP3A (bridge-like lipid transfer protein family member 3A)
- MLPH (melanophilin)
- BOLL (boule RNA binding protein)
- SDC2 (syndecan 2)
- SLC30A1 (solute carrier family 30 member 1)
- AP1G1 (adaptor related protein complex 1 subunit gamma 1)
- OLFML3 (olfactomedin like 3)
- TBC1D10A (TBC1 domain family member 10A)
- OVGP1 (oviductal glycoprotein 1)
- ZNF396 (zinc finger protein 396)
- CSK (C-terminal Src kinase)
- TMX4 (thioredoxin related transmembrane protein 4)
- AP1S1 (adaptor related protein complex 1 subunit sigma 1)
- MTSS1 (MTSS I-BAR domain containing 1)
- SLCO2A1 (solute carrier organic anion transporter family member 2A1)
- APMAP (adipocyte plasma membrane associated protein)
- ALYREF (Aly/REF export factor)
- TRAPPC2B (trafficking protein particle complex subunit 2B)
- CCNT2 (cyclin T2)
- UBXN2A (UBX domain protein 2A)
- SLCO1A2 (solute carrier organic anion transporter family member 1A2)
- PCF11 (PCF11 cleavage and polyadenylation factor subunit)
- SIRT7 (sirtuin 7)
- NLRP2 (NLR family pyrin domain containing 2)
- EIF4E1B (eukaryotic translation initiation factor 4E family member 1B)
- RAB21 (RAB21, member RAS oncogene family)
- PARP8 (poly(ADP-ribose) polymerase family member 8)
- TRABD (TraB domain containing)
- C1QTNF4 (C1q and TNF related 4)
- B3GALT1 (beta-1,3-galactosyltransferase 1)
- AMOTL1 (angiomotin like 1)
- CNIH3 (cornichon family AMPA receptor auxiliary protein 3)
- SECISBP2 (SECIS binding protein 2)
- SDHA (succinate dehydrogenase complex flavoprotein subunit A)
- SHISA9 (shisa family member 9)
- CRAT (carnitine O-acetyltransferase)
- PBX1 (PBX homeobox 1)
- FBXL17 (F-box and leucine rich repeat protein 17)
- MYL12A (myosin light chain 12A)
- MEAF6 (MYST/Esa1 associated factor 6)
- SAXO5 (stabilizer of axonemal microtubules 5)
- FAM50B (family with sequence similarity 50 member B)
- SNX15 (sorting nexin 15)
- DYRK1A (dual specificity tyrosine phosphorylation regulated kinase 1A)
- KCNE3 (potassium voltage-gated channel subfamily E regulatory subunit 3)
- PCDHA5 (protocadherin alpha 5)
- NOS3 (nitric oxide synthase 3)
- GBF1 (golgi brefeldin A resistant guanine nucleotide exchange factor 1)
- KTI12 (KTI12 chromatin associated homolog)
- OTUB2 (OTU deubiquitinase, ubiquitin aldehyde binding 2)
- SEPTIN11 (septin 11)
- CCDC74A (coiled-coil domain containing 74A)
- ZMYND19 (zinc finger MYND-type containing 19)
